Organism: Homo sapiens
Source: Enrichr library LINCS L1000 Chem Pert
Set type: genes differentially expressed after treatment with a drug or compound
Resource: https://clue.io/

Up-regulated or higher (192):
AASS, ABCA5, ABHD2, ABR, ACTL7A, ADCYAP1, AGO2, AKAP13, AKR1B1, AKR1C2, AKT1, ALDH3A2, ALG12, ALG8, AP2S1, APEH, APOE, AQP1, ARHGAP19, ARHGAP22, ARHGAP35, ARHGEF3, ARID5B, ARMC1, ASRGL1,
ATOSB, ATP1B1, ATP2C1, ATP5F1D, ATXN10, AURKB, B4GALT4, BARX1, BIRC2, BRAP, BRD3OS, BTF3P11, C5, CACNA1G, CACNG5, CALM3, CAP1, CAPN10, CARMIL1, CBFA2T3, CBLL1, CCDC106, CCDC144A, CCL25, CCND1,
CCR9, CDC45, CDH3, CDHR1, CDKN2D, CDKN3, CEP76, CERS4, CETN1, CFAP68, CFH, CFLAR, CFP, CHMP4A, CHRNA9, CNMD, COL1A1, COLGALT2, CPD, CRELD2, CTBP2, CYP2E1, DAP, DAPK1, DCAF10,
DCAF11, DCAF6, DCN, DDX18, DENND2D, DERA, DICER1, DNMT3L, DOCK9, EDA, EDEM3, EHD1, EPOR, ERLIN1, ESR1, ETV2, EZH1, FAM53C, FHIP2B, FKSG49, FOXC2, FOXRED2, FSCN1, GAPDH, GCFC2,
GLRA3, GLUL, GNAZ, GNL3L, GOLGB1, GRN, GTF2H2B, GTF2H3, GUF1, HEMK1, HFE, HIGD1B, HIGD2A, HLF, HNF4G, HOMER2, HSD17B11, HSP90B1, HSPH1, HUS1, IGHM, INF2, IRS4, ISYNA1, ITGA7,
ITGAV, ITGB5, JPT2, KCNJ12, KCNN4, KIF18B, LAMB4, LAP3, LOC644450, MAGOHB, MARS1, MELK, MPC2, MPIG6B, NABP1, NKAPD1, NOSIP, NOTCH1, NR0B1, NR0B2, NREP, OAT, PAX4, PKP3, PLCE1,
PLS1, PMAIP1, POLE2, PPFIBP1, PPFIBP2, PPIA, PRKAG2, PROS1, PSMB5, PTK2B, PWP1, QKI, RAP1GAP, RASGRP2, REEP5, RERE, RHOV, ROBO3, RRAGA, RTN3, RUSF1, SIRT3, SMC1A, STIMATE, SYK,
SYNGR3, TANC2, TCP11L1, TG, TGFB2, THY1, TKFC, TLCD3A, TRAPPC3, UBE2C, UBQLN2, UTP25, VAV3, VWA7, WSB1, ZNF512B, ZNF586

Down-regulated or lower (360):
AAGAB, AAK1, ABCD1, ABHD2, ACBD3, ACKR4, ACOT13, ACOT7, ACSBG1, ACTA1, ACTB, ACTR3, ACTR5, ADAM5, ADAMTS2, ADCK2, ADCY1, ADD3, ADGRB3, ADGRE3, ADI1, ADO, AGGF1, AICDA, AJAP1,
AKAP6, ALAD, ALOX12, ALOX12B, ALOX5, ALOX5AP, ALPL, AMD1, AMH, ANKHD1, ANKLE2, ANKRD13C-DT, ANKRD27, ANKRD36BP2, ANXA3, ANXA5, AOAH, AP1M2, AP1S1, AP4S1, APAF1, APP, APPBP2, ARAP3, ARFIP1,
ARHGAP25, ARHGAP26, ARHGDIB, ARHGEF10, ARHGEF40, ARID1A, ARL1, ARMC8, ARMC9, ARMCX5, ARSB, ARSL, ASAP3, ASB1, ASNS, ASS1, ASTN1, ATM, ATP2B1, ATP5MG, ATP5MJ, ATP5PB, ATP6AP2, ATP6V0A2, ATP6V1D,
ATP7A, ATP8B4, BABAM2, BBS4, BCAP29, BCAR3, BCAT1, BCKDHB, BCL6, BCL7A, BCLAF1, BDH1, BHMT2, BOP1, BTN3A1, C22orf31, C2CD2, C7, CABP1, CACFD1, CACNA1I, CACNA1S, CACNA2D1, CACNB1, CACNG1,
CALR, CAMK2G, CAMLG, CAPNS1, CAPRIN1, CAPRIN2, CASK, CASP10, CASP7, CCL22, CD47, CD6, CD84, CD86, CDC123, CDC14A, CDC14B, CDC16, CDC25A, CDC42EP3, CDH18, CDH2, CDK2, CDKL5, CEBPB,
CENPA, CES3, CETP, CFLAR, CHIC2, CHKA, CHRNA4, CHST3, CIAO3, CIB2, CIC, CLDN9, CLEC5A, CLIC3, CLIC4, CLN3, CLTC, CMA1, CNIH1, CNOT4, CNPY2, CNTLN, COA1, COL10A1, COL11A1,
COL16A1, COL4A6, COL5A1, COPB2, COPE, COX5B, COX6A1, CPNE6, CPSF7, CRB1, CRISP3, CRK, CRKL, CRNN, CRYAB, CSGALNACT2, CTNNA1, CTNS, CTSE, CYFIP2, CYP1A1, CYP2C9, CYP2D6, CYP3A4, DAG1,
DAXX, DBN1, DCAKD, DDAH1, DDR2, DEGS1, DHRS7B, DHX34, DLD, DLX4, DNAAF1, DNAJC9, DNPH1, DOT1L, DPF2, DPY19L2P2, DUSP3, DYNC1H1, DYRK1B, EBP, EED, EGFR, EID1, EIF4EBP1, EIF4G1,
ELMO1, ENOPH1, EPHA4, ESRRA, EVA1B, F7, FAM215A, FBXW4P1, FCAR, FERMT2, FGF18, FGFR1, FGFR2, FH, FIRRM, FLAD1, FLJ11292, FOLH1, FOXO3, FRAT1, FRAT2, FRMPD4, FUBP1, FUT2, FXR1,
FXR2, FXYD3, FXYD6, FYN, GABPB1, GABRA5, GABRG2, GABRR2, GARNL3, GAS2, GAS7, GATA3, GFI1B, GK, GMIP, GML, GMPR2, GNA11, GNAS, GNB3, GP2, GPATCH3, GPLD1, GPM6A, GPR25,
GPX7, GRAMD1C, GRK3, GSTA1, GTF2A1, GTPBP4, GUCA2B, GUCY1A2, H2AC4, H2AC6, H2AC8, H2AZ2, H2BC5, H2BC9, HAMP, HCN2, HGF, HIF1AN, HLA-DMA, HNRNPC, HNRNPL, HOXB8, HPCA, HPGDS, HROB,
IARS2, IFNA14, IKBKE, IL1B, ITGB5, JMJD6, KCNK15, KCNN2, KHDC4, KIFBP, KNOP1, LAGE3, LINC00574, LINC01565, LRRC41, LSR, MACF1, MRM2, MTA1, MYL9, NDUFS3, NENF, NFIL3, NGRN, NIBAN1,
NMT1, NOP14-AS1, NPAS2, NPRL3, NRAS, NT5DC2, NTRK2, NUMA1, OXCT1, P2RY2, PAFAH1B3, PCM1, PEBP1, PIGB, PIK3R3, PIP4K2B, POP4, POU2F2, POU4F2, POU4F3, PPIG, PPP1R13B, PPP1R7, PRSS23, PRUNE1,
PSME2, PTK2, PTPN1, PTPRC, PUF60, PUM2, RAB27A, RAC2, RADX, RMC1, RPL23AP7, RPL39L, RPN1, SACK1E, SATB1, SHC1, SLC2A9, SLC37A4, ST3GAL5, STAT5B, TAF6, TFDP1, TGFBR2, TIMM17B, TJP1,
TMEM259, TOP2A, TOR1A, TRAM2, TXNL4B, WASF3, ZC2HC1C, ZMYM2, ZNF862, ZSCAN2

Set: CPC006 A375 24H-BRD-K19295594-11.1
